# CPC013 MCF7 6H-s1107-10.0

Organism: Homo sapiens
Source: Enrichr library LINCS L1000 Chem Pert
Set type: genes differentially expressed after treatment with a drug or compound
Resource: https://clue.io/

Up-regulated or higher (40):
- ADRA1A (adrenoceptor alpha 1A)
- ATP11B (ATPase phospholipid transporting 11B (putative))
- ATP2B2 (ATPase plasma membrane Ca2+ transporting 2)
- ATP2C1 (ATPase secretory pathway Ca2+ transporting 1)
- BID (BH3 interacting domain death agonist)
- C6orf62 (chromosome 6 open reading frame 62)
- CARMIL1 (capping protein regulator and myosin 1 linker 1)
- CCNC (cyclin C)
- CDK10 (cyclin dependent kinase 10)
- CHML (CHM like Rab escort protein)
- DDX17 (DEAD-box helicase 17)
- DSP (desmoplakin)
- ECEL1 (endothelin converting enzyme like 1)
- ELK4 (ETS transcription factor ELK4)
- GYG2 (glycogenin 2)
- IFNGR1 (interferon gamma receptor 1)
- KIR3DL1 (killer cell immunoglobulin like receptor, three Ig domains and long cytoplasmic tail 1)
- P4HA2 (prolyl 4-hydroxylase subunit alpha 2)
- PAIP1 (poly(A) binding protein interacting protein 1)
- PLP1 (proteolipid protein 1)
- PLXDC1 (plexin domain containing 1)
- PLXNA1 (plexin A1)
- PROM1 (prominin 1)
- RAB3GAP2 (RAB3 GTPase activating non-catalytic protein subunit 2)
- RFX1 (regulatory factor X1)
- RNASEH2A (ribonuclease H2 subunit A)
- RPL31 (ribosomal protein L31)
- SLC38A6 (solute carrier family 38 member 6)
- SLC38A7 (solute carrier family 38 member 7)
- SPPL2B (signal peptide peptidase like 2B)
- SQLE (squalene epoxidase)
- ST6GAL1 (ST6 beta-galactoside alpha-2,6-sialyltransferase 1)
- XPNPEP2 (X-prolyl aminopeptidase 2)
- ZNF821 (zinc finger protein 821)
- ZSCAN5A (zinc finger and SCAN domain containing 5A)
- ZSWIM1 (zinc finger SWIM-type containing 1)
- ZWILCH (zwilch kinetochore protein)
- ZWINT (ZW10 interacting kinetochore protein)
- ZXDB (zinc finger X-linked duplicated B)
- ZXDC (ZXD family zinc finger C)

Down-regulated or lower (30):
DSCC1, RGS10, CCDC91, APC2, NR5A2, DHRS7, BEND5, PPP1R17, RASGRP2, BCAT2, IFI44L, ALDOA, RREB1, TIAM1, CCNH, PGM5, SMNDC1, CDC16, MVB12B, CNOT3, CNOT8, GAPDH, CLEC1B, SLC26A1, NFKBIE,
DAXX, EDNRB, ALDH9A1, OPRM1, CCDC25
